BRD-K09907482_PRL-3 Inhibitor I_PC3_6.0_h_40.0_um
Homo sapiens, Harmonizome dataset LINCS L1000 CMAP Signatures of Differentially Expressed Genes for Small Molecules

Set type: small molecule perturbation
Association: gene-small molecule associations by differential expression of gene following small molecule perturbation
Measurement: gene expression by L1000 assay

Increased expression (21):
ADGRG2, AQP3, ATF3, BHLHE41, C6orf62, CDA, DUSP3, ECM1, EDN3, HMOX1, HSPB8, IL1B, JUN, KLK5, LGALS3BP, MSLN, MYC, NSG1, PRKCD, RRAD, TNFRSF21

Decreased expression (17):
APP BCLAF1 DBI DUSP6 ENPP2 IQGAP1 PCCB PLOD2 SHOX2 STAT3 TCN1 TFPI TGFBR2 TMEM47 TMSB15A TNFRSF11B ZIC1
